Gene list: LJP006 HME1 3H-QL-XII-47-1.11
Species: Homo sapiens
Database: Enrichr library LINCS L1000 Chem Pert
Set type: genes differentially expressed after treatment with a drug or compound
Resource: https://clue.io/

Up-regulated or higher (135):
- ABCA1 (ATP binding cassette subfamily A member 1)
- ADAMTS1 (ADAM metallopeptidase with thrombospondin type 1 motif 1)
- AKR1C3 (aldo-keto reductase family 1 member C3)
- ANXA1 (annexin A1)
- APOLD1 (apolipoprotein L domain containing 1)
- ARC (activity regulated cytoskeleton associated protein)
- ARID5B (AT-rich interaction domain 5B)
- ATF3 (activating transcription factor 3)
- BCL6 (BCL6 transcription repressor)
- BHLHE40 (basic helix-loop-helix family member e40)
- BTG1 (BTG anti-proliferation factor 1)
- BTG2 (BTG anti-proliferation factor 2)
- CA2 (carbonic anhydrase 2)
- CADM1 (cell adhesion molecule 1)
- CBLB (Cbl proto-oncogene B)
- CCL4 (C-C motif chemokine ligand 4)
- CCNL1 (cyclin L1)
- CD24 (CD24 molecule)
- CD55 (CD55 molecule (Cromer blood group))
- CD69 (CD69 molecule)
- CDH6 (cadherin 6)
- CDKN1A (cyclin dependent kinase inhibitor 1A)
- CDKN1C (cyclin dependent kinase inhibitor 1C)
- CEBPD (CCAAT enhancer binding protein delta)
- CHIC2 (cysteine rich hydrophobic domain 2)
- CLDN3 (claudin 3)
- CLDN4 (claudin 4)
- CXCR4 (C-X-C motif chemokine receptor 4)
- CYTH1 (cytohesin 1)
- DDIT3 (DNA damage inducible transcript 3)
- DDX10 (DEAD-box helicase 10)
- DEPP1 (DEPP autophagy regulator 1)
- DLX2 (distal-less homeobox 2)
- DNAJB2 (DnaJ heat shock protein family (Hsp40) member B2)
- DSP (desmoplakin)
- DUSP1 (dual specificity phosphatase 1)
- DUSP2 (dual specificity phosphatase 2)
- DUSP4 (dual specificity phosphatase 4)
- DUSP5 (dual specificity phosphatase 5)
- DUSP6 (dual specificity phosphatase 6)
- EDN1 (endothelin 1)
- EFNA1 (ephrin A1)
- EFNB2 (ephrin B2)
- EGR1 (early growth response 1)
- EGR2 (early growth response 2)
- EGR3 (early growth response 3)
- ELF3 (E74 like ETS transcription factor 3)
- ETS2 (ETS proto-oncogene 2, transcription factor)
- F11R (F11 receptor)
- F2RL1 (F2R like trypsin receptor 1)
- FOSB (FosB proto-oncogene, AP-1 transcription factor subunit)
- FOSL1 (FOS like 1, AP-1 transcription factor subunit)
- FOSL2 (FOS like 2, AP-1 transcription factor subunit)
- FOXO3 (forkhead box O3)
- GABARAPL1 (GABA type A receptor associated protein like 1)
- GADD45A (growth arrest and DNA damage inducible alpha)
- GADD45B (growth arrest and DNA damage inducible beta)
- GCLC (glutamate-cysteine ligase catalytic subunit)
- GDF15 (growth differentiation factor 15)
- GEM (GTP binding protein overexpressed in skeletal muscle)
- GLA (galactosidase alpha)
- GPX3 (glutathione peroxidase 3)
- H1-0 (H1.0 linker histone)
- H1-2 (H1.2 linker histone, cluster member)
- H2AC6 (H2A clustered histone 6)
- H2BC8 (H2B clustered histone 8)
- HBEGF (heparin binding EGF like growth factor)
- HES1 (hes family bHLH transcription factor 1)
- HLA-DQA1 (major histocompatibility complex, class II, DQ alpha 1)
- HSPA6 (heat shock protein family A (Hsp70) member 6)
- ICAM1 (intercellular adhesion molecule 1)
- IER2 (immediate early response 2)
- IER3 (immediate early response 3)
- IER5 (immediate early response 5)
- IFRD1 (interferon related developmental regulator 1)
- IL1B (interleukin 1 beta)
- IL6 (interleukin 6)
- IRF1 (interferon regulatory factor 1)
- IRS2 (insulin receptor substrate 2)
- JUN (Jun proto-oncogene, AP-1 transcription factor subunit)
- JUNB (JunB proto-oncogene, AP-1 transcription factor subunit)
- KLF10 (KLF transcription factor 10)
- KLF2 (KLF transcription factor 2)
- KLF4 (KLF transcription factor 4)
- KLF5 (KLF transcription factor 5)
- KLF6 (KLF transcription factor 6)
- KLHL21 (kelch like family member 21)
- LIF (LIF interleukin 6 family cytokine)
- LOC100505650
- MAFB (MAF bZIP transcription factor B)
- MAFF (MAF bZIP transcription factor F)
- NEDD9 (neural precursor cell expressed, developmentally down-regulated 9)
- NFIL3 (nuclear factor, interleukin 3 regulated)
- NR3C1 (nuclear receptor subfamily 3 group C member 1)
- NR4A1 (nuclear receptor subfamily 4 group A member 1)
- NR4A2 (nuclear receptor subfamily 4 group A member 2)
- NR4A3 (nuclear receptor subfamily 4 group A member 3)
- NRN1 (neuritin 1)
- PDE4B (phosphodiesterase 4B)
- PER1 (period circadian regulator 1)
- PFKFB3 (6-phosphofructo-2-kinase/fructose-2,6-biphosphatase 3)
- PLAUR (plasminogen activator, urokinase receptor)
- PLPP3 (phospholipid phosphatase 3)
- PMAIP1 (phorbol-12-myristate-13-acetate-induced protein 1)
- PPP1R15A (protein phosphatase 1 regulatory subunit 15A)
- PRPF4 (pre-mRNA splicing tri-snRNP complex factor PRPF4)
- PTGS2 (prostaglandin-endoperoxide synthase 2)
- RGS2 (regulator of G protein signaling 2)
- RHOB (ras homolog family member B)
- RIOK3 (RIO kinase 3)
- RYBP (RING1 and YY1 binding protein)
- SAT1 (spermidine/spermine N1-acetyltransferase 1)
- SCGB1D2 (secretoglobin family 1D member 2)
- SERPINB2 (serpin family B member 2)
- SIK1 (salt inducible kinase 1)
- SOCS3 (suppressor of cytokine signaling 3)
- SOX9 (SRY-box transcription factor 9)
- SPRY1 (sprouty RTK signaling antagonist 1)
- SRSF7 (serine and arginine rich splicing factor 7)
- ST6GALNAC5 (ST6 N-acetylgalactosaminide alpha-2,6-sialyltransferase 5)
- STC2 (stanniocalcin 2)
- TGIF1 (TGFB induced factor homeobox 1)
- TICAM1 (TIR domain containing adaptor molecule 1)
- TIPARP (TCDD inducible poly(ADP-ribose) polymerase)
- TNFAIP3 (TNF alpha induced protein 3)
- TP53BP2 (tumor protein p53 binding protein 2)
- TSC22D1 (TSC22 domain family member 1)
- TSC22D3 (TSC22 domain family member 3)
- TUFT1 (tuftelin 1)
- TUT7 (terminal uridylyl transferase 7)
- VTCN1 (V-set domain containing T cell activation inhibitor 1)
- WEE1 (WEE1 G2 checkpoint kinase)
- ZFP36 (ZFP36 zinc finger CCCH-type)
- ZNF274 (zinc finger protein 274)
- ZNF331 (zinc finger protein 331)

Down-regulated or lower (48):
ALB, ARPC1B, BEX3, C6orf62, CAV2, CCND1, CDK2AP1, CNDP2, COX11, CRIP1, CTSH, CXCL6, FERMT1, GET1, GNAL, GOLGA8A, HLA-DQA1, IGKC, IGLV2-23, KCNMA1, KCNN2, KDELR2, LAPTM4B, MXRA7, NETO2,
NID1, OAT, PCP4, PNMA1, PON2, POU2AF1, PSCA, PSD3, PTPRN2, RASA4, SEL1L3, SERPINB3, SERPINB4, SLC6A14, SNAP25, SUPV3L1, TF, THAP11, TRAPPC3, TYRP1, UBE2J1, UBL3, ZNF512B
